# Im-0223 Transfected Kpc1 Vector GSE79111 1

Organism: Homo sapiens
Source: Enrichr library RNAseq Automatic GEO Signatures Human
Set type: genes differentially expressed between conditions of a GEO RNA-seq study

Up-regulated or higher (250):
HLA-DMA, FOSL1, ITGB1, TLN1, KIRREL1, SFRP1, DPM2, SERPINH1, MIA, PXDN, IFITM3, KAT2B, H1-0, ROCK2, COL12A1, MYL6, NUCB1, EEF1G, GAGE2E, CSRP1, L1CAM, MAGEA3, TIMP3, STAU1, TENM3,
THBS1, HMG20B, ANXA2, CADM3, MRGPRX3, LAMC1, PAGE5, DKK3, PRSS23, RPS27, VCL, EHD2, PRKAR1A, TPM1, ITGA3, UBC, SLC6A6, ZNFX1, RPS19, HLA-DRB5, AHNAK, RPS15A, S100A10, PRNP, OLFML2A,
TXNIP, SYNM, FADS2, RPSA, SHC1, YWHAB, THY1, SCD, FRMD6, HSPA5, SPP1, SDC4, IFITM1, ACTN1, GFRA1, MARCKSL1, COL5A3, DAG1, CLMN, ENAH, NIBAN1, GAGE12H, SNX10, DDX3Y, FBN1,
SERINC5, CNN3, GAGE1, HLA-DRB1, ATP5F1E, RPL17, NDRG1, CCDC9B, HPS5, PCDHGC3, MDM2, PTMA, TUBB3, ALDH1A3, RPLP2, TPD52L2, RPS3, FHDC1, RNF150, RPL10, CERT1, LDHA, CAV1, RPS4Y1, UBE2V1,
SH3BGRL3, RPS6, MT-ND5, RPL11, TMEM47, ACAN, RPL28, SPARC, NNMT, HDGF, HLA-DQB1, UBASH3B, VIM, TMSB4X, PREX1, CD59, HMGCR, PLEC, RPL32, DHRS2, RPL41, CRIM1, NID1, CIITA, RPL7A,
TAGLN2, IRAK1, GALNT2, LGALS1, SLC26A2, VCX3A, MAP1B, ABCA1, MYH9, COL5A2, PIGT, CD44, FTH1, RPS23, MT-CYB, RPS11, NES, DKK1, BST2, CTNNA1, MYL12B, LMNA, SPOCK1, H3-3A, HMCN1,
PLTP, EIF6, GAGE12J, HIF1A, PASD1, CD74, IMPDH2, PMEPA1, CDKN1A, CSRP2, SEMA3B, CCDC85B, MYOF, RPS14, RPL18, ITPK1, CAVIN1, RPS13, HM13, CAPN2, CDH2, RPL37, POFUT1, RACK1, S100A6,
TFAP2C, SLC38A2, GAS7, RPL13A, HLA-DPA1, CFL1, ANXA1, GNG2, FLNB, TUBB6, SSR2, COL18A1, ITIH5, ITGA5, LOXL2, AXL, RPL29, FLNA, XAGE1B, PLK2, SERPINE2, SALL1, BTF3, RPS25, PAM,
CPNE1, LOXL3, FTL, ERBB3, TGFA, ARL4C, HLA-DRA, MT2A, TNC, COL9A3, TNFRSF12A, MYL9, SYTL5, FAM20C, ACTN4, RPS16, TGFBI, RPS3A, MTND2P28, FXYD3, HLA-C, HSPG2, NFATC2, RCAN1, CAP1,
NQO1, CLTA, CCN1, PTPRF, GAGE2A, RPS21, PFN2, NGFR, RPL35, LAMB1, HLA-B, CNN2, ERGIC3, MAGEA6, NRP1, FSCN1, G6PD, RPS26, VCAN, RPS5, RPS2, RNF123, FN1, MT-ND6, GPX1

Down-regulated or lower (250):
A2M ABCC2 ABCD1 ABHD2 ABR ACP5 ADCY2 ADGRG6 AHCYL1 ALDH1L2 ANGPTL2 APBA2 APCDD1 APOLD1 ARHGAP31 ASAH1 ATP11A ATP6V0A1 ATP6V1C1 ATP6V1E1 BACE2 BAMBI BCHE BCL2A1 BCL2L13
BIRC7 BLTP3A BMPR2 CALU CAPG CAPN3 CASP1 CCND1 CD63 CD68 CDC16 CDC42EP1 CDH3 CDK2 CDS2 CERK CLCN7 COPG1 CPVL CREM CSMD1 CSTB CTSB CTSD CTSH
CTSK CTSL CYGB CYSLTR2 CYTH3 DCT DERA DHX33 DOCK9 EDNRB EFEMP1 EPHA4 ETV5 FAM178B FANCI FARP1 FBXO32 FGFR1 FMN1 FOXM1 GAB2 GAK GAPDH GARS1 GBA1
GGA1 GJB1 GMPR GPAT4 GPM6B GPNMB GPR143 GPRC5B GRAMD4 GREB1 GRN GSTO1 GYG2 GYPC H2AZ1 HERC1 HERC2 HERC2P5 HEXA HPS4 HSP90AB1 HUWE1 IGF2R IGFBP4 IGSF3
IGSF8 IL16 INPP4B IQCE IQGAP1 ITPR2 IVNS1ABP KCNAB2 KCTD20 KIT LAMA1 LAMP1 LCP2 LDHB LIMD1 LRP4 LRPAP1 MAGED2 MAVS MBP MC1R MCF2L MCM3 METTL9 MICAL1
MICAL2 MITF MLANA MLPH MME MT-ATP6 MT-CO1 MT-CO3 MT-ND2 MT-ND4 MTCO2P22 MTRNR2L12 MYC MYO10 MYO1D MYO5A MYO9B NAV2 NBL1 NEDD9 NHSL1 NOP56 OCA2 OSTM1 P3H3
PAG1 PCLO PCNA PDLIM3 PGAP6 PGK1 PHGDH PIK3CD PLEKHA5 PLPPR4 PLSCR1 PMEL PPARD PPFIA1 PPIA PRDX2 PRKD3 PTP4A1 PTTG1IP QPCT RAB27A RAB32 RAB38 RAB7A RFLNB
RFTN1 RHOQ RIPK4 RPS6KA2 RRBP1 RUNX3 SAT1 SCARB1 SDCBP SEMA5A SEMA6A SGK1 SIGIRR SIRPA SLC16A3 SLC16A6 SLC23A2 SLC24A5 SLC31A1 SLC44A1 SLC45A2 SLC6A15 SLC6A17 SLC7A8 SNCA
SNRPN SNX9 SORL1 SPARCL1 SSU72 STC1 STK17A STX7 STXBP1 SUMF2 SUN1 TACC1 TBC1D16 TBC1D7 TDRD3 TFAP2A TMC6 TMEM163 TMEM204 TMEM98 TNFAIP3 TNFRSF14 TNS1 TOMM7 TPI1
TRAK2 TRIB3 TRPM1 TTC3 TTYH2 TTYH3 TUBB TYR TYRP1 UBAP1L UBB UBL3 UPP1 USP53 VAT1 VPS18 WBP11 WDR81 WFDC1 WIPI1 WNK1 ZC3H13 ZNF106 ZNF697 ZNF703

Study: GSE79111
